# MGS726 Murine age11wk heart SRC 2 KO v WT GSE41558

Organism: Mus musculus
Source: Enrichr library SysMyo Muscle Gene Sets
Set type: genes differentially expressed in disease samples or models against controls
Resource: http://sys-myo.rhcloud.com/

Down-regulated or lower (32):
Ncoa2 Nr2f2 Scrn1 Cdkn1c Cyb561 Ddit4l Wnk4 Osr1 Olfm1 Pam Sdf2l1 Dct Zfp579 Parm1 Sphkap Asns Podn Rftn1 Camk1d Cst3 Rgs7 Nr2f1 Gpx3 Stard10 Adamts15
2010315B03Rik Gnao1 Clip4 Wnt5b Nrtn Gucy1a1 Opcml

Study: GSE41558
